Organism: Homo sapiens
Source: Harmonizome dataset LINCS L1000 CMAP Chemical Perturbation Consensus Signatures
Set type: small molecule perturbation
Association: gene-small molecule associations by differential expression of gene following small molecule perturbation
Measurement: gene expression by L1000 assay

Increased expression (347):
LPAR2, PEPD, CABIN1, RAD54L2, GCKR, ZNF701, RGS17, CLASRP, KMT2B, KCNJ10, CDON, GTF2H2B, FAM20B, CLK2, SLC36A1, RPS6KA6, BRD4, PRR11, ZXDC, UBQLN4, COL11A2, EPHB4, GSTZ1, CYP4F3, MORC2,
ZNF146, LCAT, DPY19L1, OR10J1, ZNF721, GMIP, MCM3AP, SF3A1, SLCO1B3, POLR2J4, MAU2, TNK2, IFNA21, CCDC177, HCFC1, GDF3, RCVRN, FGF4, SH2B1, PRPF3, RUNX3, ELAC2, BAIAP2L2, KCNA1, GPLD1,
PODNL1, RFNG, ZNF611, GNG13, DUS2, BTBD18, KIRREL1, NCOR1, PTK2B, EFS, SLC22A1, CLSPN, DEPDC5, ARID1A, POLR1B, INPPL1, MICAL3, KIF24, DMP1, GLS2, ZNF160, DIP2A, LRP12, OR11A1, VPS39,
DAPP1, SRRM2, ZNF654, STXBP5L, TUG1, ADD2, PLXNB3, ITGA10, TM4SF4, SMARCB1, PON1, ACAN, HERC2P3, MAPK8IP3, HAUS2, KRTAP2-4, NTNG1, CBX1, INTS15, ZNF281, OR2C1, GABRA5, CALB1, ZNF3, TNFRSF8,
PON3, GS1-600G8.3, USP29, CYP1A2, RDH16, ZNF778, LTB4R, HAO1, GGA3, MCHR1, PCGF3, AVL9, YTHDF2, LPA, DHX16, IFNA1, PLXNA1, FBXW12, TRIM27, APOF, BCLAF1, COL1A1, ACIN1, HGFAC, GYS2,
SUPT16H, ERCC3, HNRNPA2B1, CETN3, SUPT5H, MRM2, OR1G1, RHOT2, FCN2, CCNI, AFM, SLC35E2B, F5, TRAF4, BAZ1A, PSMD5, ADRA1D, REST, PRKAR1A, KRTAP9-9, OR1E1, GRB14, AKR1D1, SNRNP70, NFATC2IP,
PRKCE, EGR2, PIK3R5, ETV5, DHX9, NPBWR2, XRCC2, FOXI1, A4GNT, NRDE2, GRIK3, H4C7, GABRB3, ATP8B1, CPT1A, EPHB1, PRRC2A, F12, COL9A1, BSDC1, TAOK1, EIF6, PRCC, GCGR, OR7A17,
SPMAP2, THRB, CYP3A43, HNRNPM, UNC93A, TFR2, SETD1B, LGALS14, IGFBP1, POLDIP3, LGALS13, N4BP2L2, FBXW7, MST1, IFNA14, CA1, NBPF10, CETP, MYO9B, TFAP2A, DCAF15, ADCY1, RAC1, ALPK1, SMG9,
SLC16A10, PLEKHS1, TRAPPC14, AZF1, POU5F1P3, SNX13, DUSP21, UPF1, ITIH4, CYP2C19, DUSP4, KRT81, STEAP3, GOSR1, CHAT, CLEC4M, MMP20, RAF1, KPNA1, C6orf62, TMEM39B, MMP16, PTPN7, TAS2R3, TRIM45,
ANKMY1, GRAMD1B, CTDNEP1, WNT3, YLPM1, TRIM10, NFYC, CHRM4, PILRB, DHX38, GABPB1, ANK3, RFPL1, ZNF573, PIDD1, DLK2, OGDH, ST3GAL1, DGCR8, EWSR1, ZYX, MAT2A, SFPQ, ZNF471, ZNF638,
GJA5, GSE1, GRID2, ETV1, GRIN2B, HNRNPH1, CDH17, SRSF4, ARHGEF11, GBE1, PNN, GUSB, LRRC8B, SPP2, KCNN4, RBM26, F9, KIFC1, ROCK1, SPO11, FOLH1B, MZF1, SMARCC1, PPBPP2, TAT,
KRT35, RBM25, FETUB, GRIA1, MAP1S, SMAD5-AS1, PDC, CEACAM4, IFNW1, ENG, NUDC, FAM169A, NUP50, KDM7A, ILKAP, TPR, FAM153A, CSAD, RANBP2, TREML2, GRIN2A, SLC1A6, CNMD, CAPN15, BRWD1,
SEMG1, TGOLN2, TNP2, SLC4A2, TULP2, PCDH9, LMNA, NASP, EP300, NRXN3, SEC24D, DKC1, IMMT, RBM5, CYP2U1, ACTL8, SUN1, MMP19, E4F1, DPPA4, PTGS2, ANGEL1, OR10H2, PCDHB8, TMOD2,
MAP2K7, HS3ST3B1, CDC5L, KNG1, DOT1L, SEC14L1P1, DNMT3L, SEC63, LGI2, UTF1, C1QL1, CCDC144A, INTS1, ZC3H13, VASH2, SUPT6H, TKFC, CBX5, CAMSAP2, CHD2, FHOD1, TCP11

Decreased expression (231):
RRAS, MYL9, ABCG4, GPR32, MADCAM1, MYF6, MSRB2, FBXO40, DES, NFKBIA, CDKN2B, LDHC, PAAF1, ALPK3, FGF17, WNT8B, COX6A1, SEC61A2, POP5, SNRPD2, COX11, GPD1L, DBP, ANO10, TMLHE,
HIF3A, MARCHF2, LDAF1, AOC4P, ASMT, RPP30, FGF21, NPY, TUSC2, COMMD9, STAC, CLCN1, CRYGD, HS1BP3, FOS, SETD3, IL1B, GNG7, MYL7, CCDC92, VWA5A, LY6D, COX7A2L, GPR65, IFI30,
UGCG, CCL11, CUEDC2, RABEPK, P2RY14, SLC25A23, LILRA4, CAMKMT, CD160, GEMIN7, ST20, PPP3CC, NPC2, CNPPD1, ADGRF1, PIP4K2A, SH3BGR, ACOX3, TSPAN12, PRDX2, HUNK, MYH6, PDZK1IP1, POLR2G, RUVBL2,
SLC18A3, ARHGAP15, TTC27, PLN, CRNN, MYOT, ASAH1, RAB20, CYBA, CD53, CNN1, UROS, UBE2NL, S100A14, LOC100130331, ACAT1, TAGLN, DENND2B, GPX3, PHYHIP, ABCC4, TCAP, QDPR, KLF12, TEAD1,
PITX2, ARMCX4, CCN3, FAIM2, RARRES2, ZNF639, PSMB9, PTCRA, CYBB, PHF11, BBLN, NUDT4, NDUFB7, TEX11, CHRNB1, NDUFS7, EBF2, TBXA2R, DIABLO, CENPO, GDF2, MYL5, PUDP, PSG7, ICAM2,
GLRX5, SERPINB1, PKIG, CDH6, TBCE, KRT3, OTULINL, DCAKD, PRDM16, TNNI1, MFF, NDUFA3, AKAP4, MILR1, CD86, AP3S1, PTER, TRAPPC2L, VPS33A, IKZF4, FABP3, CDX2, EGOT, CRYZL1, MYF5,
ENTPD2, MTERF1, PAMR1, JAM3, ABAT, HLA-A, HAND1, BIN1, WDR48, BANK1, UBL3, BABAM2, RGS9, CNPY4, MAPRE1, CSRP2, DLG4, SLC44A4, C1orf54, SLC7A10, CTRC, SERGEF, NMRK2, TNFRSF14, RENBP,
OGFRL1, WFDC8, RBM17, WASF1, THUMPD2, HCLS1, NEU2, COX5B, KANK3, TNNC1, TTC13, B3GALNT1, KCNC2, ARL3, SLC28A1, LSM4, MYOD1, MPV17, NPRL2, MECR, CCDC28B, TBX10, MANF, HLA-DRA, GAMT,
AKIP1, LILRA2, COX15, PLPBP, CD1C, GET3, MYL3, RITA1, PLBD1, MYH2, PSMC3IP, LMAN2L, MXRA7, CFAP70, ATP5MC1, ACTA1, GP1BB, SELENOW, CAMK1, WFS1, GZMH, ST6GALNAC2, CTRB2, SPRR2B, CES1P1,
PJA1, NPHS1, FCER1G, NME5, NXN, MALT1

Gene list: BRD-K33102216
